# Total Sirna-Mediated Wtap Tpr GSE130873 1

Organism: Homo sapiens
Source: Enrichr library RNAseq Automatic GEO Signatures Human
Set type: genes differentially expressed between conditions of a GEO RNA-seq study

Up-regulated or higher (250):
RIOX1, TMEM11, KLHL21, LUZP1, CCN1, IGFBP1, CCN2, TOMM6, PYM1, IL7R, SEMA3C, TRIM21, ADORA2B, PPP1R14B, POP7, ANXA8, COLGALT1, SERPINH1, GEMIN5, IFI30, TUFT1, P3H2, NIP7, H4C2, NCK1,
RIOX2, THBS1, H3C15, ZNF703, YTHDF2, AAR2, MANF, APEX2, LRRC8D, MRPL14, MYC, APBA2, PRICKLE1, GLA, PRAG1, CDCA4, PUS3, CHAC2, TRMT1, DKK1, MRTO4, CCDC86, KRT7, RHOG, ADAMTS1,
MTSS2, SDE2, ATAD3A, SERPINB2, NCS1, FTSJ1, H4C14, PLEKHF2, KIAA2013, SFN, TMEM107, BYSL, DUSP14, SUV39H1, TUBB4B, LPAR1, SLC10A3, TP53I3, FERMT1, CITED2, SYDE1, DCTPP1, SKA3, FRMD6, SLIT2,
CLUH, C19orf48P, DAPK3, AMOTL2, MTCL1, ADPRS, ARMC6, ITGB5, GADD45B, SPR, GEMIN4, CH507-9B2.5, NOP2, SLC38A10, RP11-111F16.2, C1orf174, AEN, RP11-2C24.9, WNT5B, SLC7A2, MRPL12, PTGS2, JAG1, AJUBA, NOP10,
DYNC2I2, HMOX2, FBXW5, DHX34, NME2, FEM1C, IRX5, AC090498.1, POLR2L, TNFAIP1, CD68, TSSC4, ZNF146, ROR1, TONSL, CCDC97, SEMA3A, NTMT1, EXOSC4, ANGPTL2, RGS10, RND3, GOLPH3, WFS1, H3C14,
OASL, FPGS, PODXL, DCLRE1B, EPHB2, CLP1, MRPL15, SIGMAR1, GNPNAT1, THAP4, F3, ESAM, PNP, BOP1, FASTKD3, TUBA4A, SH3BGRL3, VPS18, PROSER2, RBM15B, TWNK, TMEM51, RPS21, RMI1, MYBBP1A,
COA4, NBL1, BMP4, ALDH1B1, SCARA3, OR7E93P, MMP2, C11orf98, ITGA5, PIAS4, FEN1, ENTR1, AGR2, SH3BP4, TUBB2A, MRPS2, TRIR, GADD45GIP1, RP11-707O23.5, SRXN1, RIC8A, DUSP7, PPP1R15A, CHCHD4, XXBAC-BPG246D15.9,
ZNF503, TAX1BP3, CLU, URGCP-MRPS24, BCAR1, TIMP1, ADM, NACC1, OGDH, XXYLT1, SMIM15, HTATSF1P2, RP11-184J23.2, PLK2, CHCHD1, CIMIP2A, LRRC8A, OSGIN2, RAB27B, ZNF593, MAD2L1BP, IGFBP6, WDR74, RPP25, DBNDD2,
IFIT3, SERPINE1, PLEK2, MRM3, NOCT, METTL13, HELZ2, F2RL1, AKAP1, MMP1, TNFRSF21, DDX49, MET, CBX2, ANGPTL4, TOE1, KLF4, TBC1D2, NXT1, AMIGO2, HYAL2, PODXL2, ZNF354B, BRIX1, TNFRSF12A,
RFTN1, RRS1, KEAP1, POP1, DDX21, PCNX3, OST4, PTX3, H3C2, BAMBI, IGFBP4, FST, ANKRD1, MEPCE, METTL1, RECQL4, WDR43, IFRD2, RAB9A, PLXNA2, SNAI2, POLR1B, CRIM1, ATG101, BASP1

Down-regulated or lower (250):
KLF9, LZTFL1, RNF11P2, RIMBP3B, ASCL1, FN3K, RP11-259G18.2, CEP70, TRIM43, ANO5, PCDHAC1, TIMP3, RPL23AP29, TMEM135, PPT2-EGFL8, RTP2, PCSK9, HTR3E, CTD-2033D24.2, NBEA, ADGRL3, CBLIF, MTCYBP24, AGAP7P, PLA2G7,
HRC, BZW1P2, RP11-863K10.4, PRDM9, PFKFB4, RP13-33H18.1, AC092646.1, WSCD1, RP11-241J12.3, CT47A7, RP11-146P2.1, SCD, ACOT1, B3GALT6, A2M, RP11-472I20.6, ULK4P1, BTNL8, RP11-22B10.3, SPATA31E3P, KCNU1, OR6P1, DUX4L37, CCNA1, ZNF658,
SEPTIN14P12, FAM197Y7, PTPRE, UPF3AP3, STARD4, NPY4R2, PIM1, SLC17A6, RP11-101E19.8, RBAK-RBAKDN, PEX11A, PROCA1, FAM156B, TMEM41B, TCEA3, FAM90A12, FAM27E2, POTEB3, MXI1, LANCL1, PAH, NF1P1, SPDYE7P, TNNI3K, KCTD15,
CELF6, SLC2A12, TIMM10B, OR2J3, RP11-248J23.7, KRT17P7, ABCA1, SAP30, OR4Q2, ZACN, ACMSD, RP11-613G13.1, BP-21264C1.1, GUSBP9, GRAMD4P7, OR7G1, CELSR3, RP11-420O16.2, TNFSF12-TNFSF13, AC002519.6, RP4-799G3.1, RP5-1158E12.2, KCNK7, SEMG1, SLCO4A1,
WDR41, AC255361.1, RPL23AP7, LA16C-60G3.8, USP17L16P, HNRNPCL3, SLC5A3, GNGT1, AC073109.2, VEPH1, CCR1, ZBTB16, ZDHHC22, CPT1B, SEMA6B, VEGFA, VN1R11P, GUSBP6, RUFY4, FDFT1, CKMT1B, RP11-665E10.5, APOBEC3G, UGT2A1, RP11-216M21.8,
OPN4, COL6A4P1, AMYP1, CT45A3, RP11-463J7.3, C1QTNF3-AMACR, SRD5A2, ZNF12, KLRC4-KLRK1, TRAC, RP11-175P19.2, RP11-483E23.3, PPP1R26P3, AL023875.1, TRIM51DP, PROK2, ATP6V1G1P7, NEO1, CARM1LP, RP11-420L9.2, KCNC1, CASQ1, IGKV3D-34, PRAMEF26, OR2T7,
DNAAF11P1, VSIG2, AC136612.1, PHB1P15, SLC6A10P, ANO3, RP5-850E9.3, INSIG1, FADS2, RP11-17M15.2, NAP1L2, ZNF248, AC010886.2, RPS27P5, SLC16A6, RPS2P32, RP11-400G3.5, RP11-474L11.5, AKTIP, GFRA1, GOLGA8S, CCNG2, TMEM196, OTOGL, AC004381.6,
AC007875.2, CHRNA4, NGFR, TBC1D3H, NTAN1P2, RP11-346M5.1, POSTN, MAGEA2, BCL11B, CASP1P2, WTAP, RP11-844G16.1, NPM1P43, CTB-158E9.2, GS1-388B5.5, RP11-395L14.17, MTATP6P19, RTL8C, LBR, OR4A19P, OR6K3, RP11-56L13.4, OR9A2, AC006326.3, MTND5P9,
BCL6B, SPTSSB, MAP2K4P1, RP5-1028K7.3, RP11-160C18.2, FKBP15, DUX4L26, TAS2R60, TENM1, PRKACG, CTSLP4, PGAM1P12, AMY1A, RP4-614C10.1, RP11-1109M24.13, RP13-75G22.1, RP11-701H24.9, RP3-401D24.1, POM121L7P, RP11-552J9.14, SNTB1, CTD-2267G17.2, SHH, ATG16L1, RFX3,
OR5M1, AURKAP1, USP9YP21, SPEG, IL16, SERPINA5, DDIT4, RP3-403A15.5, TMX2-CTNND1, IGKV3OR2-268, PADI4, CTD-3006G17.2, MTND5P27, TBC1D3L, MT2A, HNRNPDP1, GOLGA8EP, SYCE2, SLC2A3P2, NEUROD6, NES, RP3-406C18.2, RP11-12A20.6, GAB3, PPL

Study: GSE130873
